CPD001 PC3 24H-bromocryptine mesylate-10.0
Homo sapiens, Enrichr library LINCS L1000 Chem Pert

Set type: genes differentially expressed after treatment with a drug or compound
Resource: https://clue.io/

Up-regulated or higher (47):
HS2ST1, DEFB1, AP3D1, BRD3OS, GART, EIF3M, OPCML, ASMT, NOSIP, PRCP, CDH3, CEP72, DPM2, CEP76, EZH1, BMP7, CD164, CHIC2, DUSP1, AASS, ADD3, C11orf71, FZD1, FSHB, DPM3,
BET1, CLCNKB, EPHB2, CLPP, ANK2, CREBZF, SNCA, HDGFL3, FSTL3, ADH5, AURKB, AKR1C3, ACVR1, C6orf62, CCDC59, ACKR4, BCR, EDA, RSU1, ACO2, PPP1R17, AAK1

Down-regulated or lower (25):
AGL, ZXDB, ACAA2, NIPSNAP1, CDK7, API5, IPO7, STAMBP, WSB2, HEMK1, CMPK1, ZWINT, FKBP1A, HADHA, IDUA, BIRC5, EPHA3, ZWILCH, LONRF3, WNT7A, AKR1C1, ZXDC, HUS1, COPZ1, DTNB
